PI-828
Homo sapiens, Enrichr library LINCS L1000 Chem Pert Consensus Sigs

Set type: genes differentially expressed after treatment with a drug or compound
Resource: https://maayanlab.cloud/sigcom-lincs/#/Download

Up-regulated or higher (241):
ABCC3 ADCY1 ADD3 ADGRG6 ADH1B ADIRF AGR2 AGRN AGTR1 AKR1C3 AKR7A2 ALDH6A1 AMIGO2 ANKRA2 ANXA4 APLP2 APOD AQP1 ARID5B ASPN ATP11B ATP5MC2 ATP9A BAG6 BASP1
BAZ2B BCAM BLNK BNIP3L BRD8 BTG1 BTG2 CALCOCO1 CAMK2N1 CAMLG CAVIN2 CCDC28A CCN2 CCNG1 CCNG2 CDIPT CDK19 CDK5RAP3 CDKN1B CDKN1C CDKN2C CHN2 CIRBP CITED2 CLEC2B
COL18A1 CRIP2 CTSA CYBA DAPK1 DDAH2 DDB2 DEPP1 DEPTOR DNAJC12 DOCK1 DPP4 EFHC1 EFNA1 EHD2 EIF2AK1 ERBB2 ERBB3 ESYT1 EXOC1 FABP4 FADS3 FAM117A FAXDC2 FEZ1
FGD6 FKBP1B FOXN3 FOXO4 GAA GABARAPL2 GADD45B GALC GAS6 GCC2 GOLGA8H GPX4 GRN GSDMB GSN GSTZ1 GULP1 GUSB HBP1 HCFC1R1 HDAC5 HECA HMG20B HMGCL HNRNPH2
HSD17B11 HSD17B2 HSPG2 IFITM1 IGBP1 ING4 IRS1 IRS2 ITGB5 JMJD1C JUP KLHDC2 KLHL24 LAMB2 LAMP5 LBH LDB2 LEPR LETMD1 LGALS3 LGALS4 LRP10 LTBP3 LXN MAGED2
MAOA MARCKSL1 MET MFAP2 MGAT4B MINDY1 MN1 MTMR11 MVP MXI1 MYO1D NBPF10 NBR1 NEDD9 NONO NOP53 NOTCH2NLA NT5E NUMA1 OBSL1 OGT OPN3 ORAI3 OS9 PAN2
PBLD PBX1 PCMTD2 PDCD4 PDGFD PDK2 PEG10 PIK3IP1 PINK1 PLAAT3 PLPP1 PLSCR4 PLXNB2 PNRC1 POLD4 PTGIS PYCARD RAB40B RAP1GAP RARRES2 RECK RERE RETREG2 RGL2 RGS13
RNF103 RSRP1 RTN2 SCNN1A SEMA3C SFRP4 SGCE SH3BGRL SIRT1 SKAP2 SLC35E2B SLC38A2 SLC3A1 SMARCC2 SOX4 SPATA20 SPINK1 SPON2 SPSB3 SRPX STK38 STX7 SWAP70 SYNPO SYT1
TFPI TGFBR2 TGIF1 TIPARP TM4SF4 TM7SF2 TMEM50A TMSB15A TMT1A TNFSF10 TNS3 TP53I3 TPP1 TRAPPC6A TRIM22 TSC22D1 TSC22D3 TSPAN12 TSPAN13 TSPAN31 TST TTC39A TUBA1A TXNIP UBE2B
UBE3B VAT1 VNN1 VPS13B VPS13C VPS28 WDR13 WDR19 WDR45 WDTC1 WSB1 YPEL5 ZNF217 ZNF277 ZNF423 ZSCAN18

Down-regulated or lower (245):
ABCE1, ADORA2B, AK4, AMD1, AQP3, ARPC5L, ATP5MC1, BAG2, BATF3, BCAT1, BOP1, BRIX1, BTG3, BYSL, CALML3, CCDC86, CCL19, CCNA2, CCNE1, CCR1, CCT5, CD53, CDC25A, CDC45, CDC6,
CENPX, CHI3L2, CHORDC1, CMC2, CORO1C, COTL1, CSRP1, CSTA, CTPS1, CXCL13, CXCL8, CXCL9, CYCS, DCTPP1, DDX10, DDX21, DDX39A, DIO2, DKC1, DNAJA1, DNAJB1, DNAJC2, DPH2, EIF3J, ENAH,
ESF1, EXOSC4, FABP5, FABP7, FAIM2, FASTKD5, FEN1, FOSL1, GAL, GALNT3, GAR1, GBP1, GCLM, GINS1, GINS2, GLIPR1, GPRC5A, GRPEL1, GRWD1, GSPT1, GTPBP4, GTPBP8, GUCY1A1, GYG1, HBEGF,
HIGD1A, HLA-DQA1, HMGCS1, HNRNPAB, HOPX, HSPA14, HSPA8, HSPE1, HSPH1, IDH3A, IFRD2, IL1RN, JMJD6, KCTD5, KDELR2, KPNA2, KPNA3, KRT10, KRT13, KRT16, KRT17, KRT5, KRT6A, KRT6B, LCP2,
LMO4, LPAR6, LRP8, LRRC59, LSG1, LTF, LY6D, MAGEA12, MAGEA3, MAGEA6, MAK16, MCM10, MMP12, MMP9, MNDA, MPHOSPH6, MRPL12, MRPL17, MRPL3, MRPS12, MRPS7, MRTO4, MTPAP, NAA15, NDC1,
NDUFAB1, NDUFAF4, NIP7, NKX3-1, NME1, NOC3L, NOLC1, NOP16, NOP2, NOP56, NXT1, ODC1, OGFOD1, PAICS, PAK1IP1, PARP2, PCDH9, PCNA, PCOLCE2, PDSS1, PFKP, PGAM1, PHGDH, PHLDA1, PHLDA2,
PI3, PITX1, PLAUR, PLK1, PNO1, PNP, POLE2, POLE3, POLR1C, POP1, PPAT, PPIF, PPRC1, PRMT1, PSMD12, PSME3, PTRH2, PTS, PUM3, PUS7, PYCR1, RAB5IF, RANBP1, RANBP6, RFC3,
RHCG, RIOX2, RNASE6, RPP40, RRM2, RRP15, RRS1, S100A2, S100A7, S100A8, S100A9, S100P, SDC2, SDF2L1, SEC13, SELL, SERPINB5, SFN, SFPQ, SFXN1, SLA, SLC1A3, SLC25A15, SLC25A32, SLC39A14,
SLC5A6, SLC7A1, SLC7A5, SLIRP, SMAD1, SNRPD1, SORD, SPINK5, SPRR1A, SPRR1B, SPRR2B, SPRR3, SRM, SRPRB, SRSF7, SUB1, SYNCRIP, TASOR2, TFB2M, TFRC, TIMM17A, TIMM9, TIPIN, TMEM45A, TNC,
TOE1, TPM4, TRA2B, TRIM14, TRIP13, TSLIG3A, TSPYL5, TSR1, UCHL5, UCK2, UMPS, URB2, USP7, UTP18, UTP3, WDR12, WDR3, WDR43, WSB2, YRDC
